Gene list: STK39 knockdown 96h MCF7
Species: Homo sapiens
Database: Enrichr library L1000 Kinase and GPCR Perturbations
Set type: genes differentially expressed after knockdown, knockout, mutation or overexpression of the named gene
Resource: https://clue.io/

Up-regulated or higher (300):
A4GNT ACRV1 ACTB ADAM12 ADAM18 ADAMTS20 ADCY10 ADRA1A AFF4 AMELX ANGPTL8 AP4E1 ASB1 ASCL2 ATP2B3 ATXN3L AVPR1A B3GALT1 BFSP2 BPNT1 BTG4 BTN1A1 C10orf88 C22orf46P CACNA1E
CACNA1H CADPS CASS4 CCDC144A CCDC198 CDH20 CDKL5 CDON CERNA1 CFAP46 CFAP74 CFTR CHRNA6 CHRNB4 CHST10 CLEC4M CLTCL1 CMKLR2 CNNM2 CNOT4 COL4A3 CPLANE1 CPLANE2 CREBBP CSDC2
CTAGE1 CYCS CYP2C19 CYP2U1 CYSLTR1 DCAF17 DDX24 DELEC1 DGCR2 DIAPH3 DKFZP434C153 DNAH2 DOCK5 DRD3 DVL2 EEF2 ENOX2 EPB41L5 EPO ESS2 EVC F2RL2 FAM53B FAM76A FBXL18
FBXW10B FCGR1A FCN2 FEM1B FEZF2 FKRP FLJ13224 FRAS1 FSTL4 GARNL3 GCKR GDNF GGTLC1 GJA5 GJA9 GLI2 GLP2R GPR137 GPR75 GRK4 GUCY2F H2BC15 H2BC17 H2BC3 H3C12
H4C6 HCG4B HCN4 HCRTR1 HERC2P3 HEXA-AS1 HHLA1 HIF1AN HMGB1 HOXA2 HOXA7 HR44 HTR1D HTR7P1 IGHG1 IGHV5-78 INPP5K INSL6 INTS15 ITGB1 KDM8 KIF25-AS1 KIR3DL1 KLC2 KLHL20
KLHL22 KNL1 KRT35 KRTAP1-3 KRTAP2-4 KRTAP4-7 KRTAP9-9 LCAT LCOR LINC00588 LINC01558 LOC100127886 LOC100130354 LOC100505960 LOC389906 LPA LPAL2 LZTR1 MAPK4 MCF2 MCM3AP MCPH1 MECP2 MIA2 MIIP
MINDY2 MORC2 MPP2 MSH4 MTHFSD MTNR1B MTUS2 MVB12B MYO15A NMBR NPC1L1 NPVF NPY4R NR2E3 NR5A1 NRDE2 NRIP2 NSUN7 NTSR2 OCM2 OCRL ONECUT1 OPA3 OR1G1 OR2B2
OR2J2 OR5I1 P2RY4 PACRG PAQR5 PAX3 PCDH11Y PCDHB17P PCDHB8 PCSK6 PCYT1A PDE12 PFDN6 PFKFB4 PIWIL2 PKD2L2 PLEKHH3 PPARA PPBPP2 PRDM5 PRDM9 PROZ PTPRB PTPRJ PVT1
QTMAN R3HCC1L RAB11FIP5 RAG2 RARS2 RAVER2 RBM34 RBMXL2 RCVRN RDH16 RNF216 ROM1 RPL11 RPL24 RPL29 RPL3 RPS14 RPS16 RPS6 RPS9 RSPH14 S100G S1PR5 SARDH SCAND2P
SCN11A SEC14L3 SEMG2 SH3PXD2A SIRT3 SLC22A2 SLC25A30 SLC2A11 SLC2A4 SLC6A13 SLC6A16 SLC6A5 SMAD5-AS1 SOCS1 SPATA31F2P SPECC1L SPHK2 SPICE1 SRRM1 ST7L TAAR5 TAS2R14 TAS2R16 TAS2R7 TAS2R8
TCP10L TECTA TEX12 TEX14 TEX15 THRA TLL1 TMEM8B TNFRSF10D TNP2 TNPO2 TPST2 TPT1 TRAF6 TRAV8-3 TRGV5 TRPC1 TRPM3 TRPV1 TSBP1 TTC21B TTTY2 UNC93A URB1 USP29
VDAC1 VHL VPS53 ZBED4 ZBTB33 ZBTB35 ZBTB40 ZFR ZFX ZIC4 ZNF174 ZNF205-AS1 ZNF214 ZNF221 ZNF234 ZNF324 ZNF355P ZNF407 ZNF471 ZNF500 ZNF695 ZNF780B ZNF79 ZNF81 ZSWIM1

Down-regulated or lower (300):
ABCG4 ACKR2 ACOT11 ACSM1 ACTL7A ADCYAP1R1 ADGRF1 ADRB1 AGRP ALDOAP2 ALX1 ALX3 ARHGAP28 ARR3 ASIC2 ASIP ASMT ATP5ME AVP AVPR2 BMP3 BRD7P3 BRME1 BTBD7 BTC
BTNL2 C10orf95 C13ORF41 C1orf159 CASP5 CCDC33 CCDC57 CDKL2 CEACAM3 CEACAM7 CELA3B CEP15 CFAP70 CGREF1 CHAT CHRNA4 CHRNE CIDEA CMKLR1 CNGB3 COASY COPB2 COQ7 CORT COX6C
CPLX2 CPT2 CRYBB3 CSNK1G1 CST8 CXCR1 CYLC1 CYP2A13 DAB1 DCAF13 DIAPH1 DLGAP1 DLX6 DNAJB12 DOK1 DRD2 DTX3 DYRK1B ECE2 EHMT1 EIF4E2 ELOA2 ELSPBP1 EMX1 EPHA1
ERAL1 ETFA ETV3 ETV7 EXD3 F2RL3 FAM153A FAM182B FAM66D FBXO22 FBXO40 FGF17 FGFR1 FLJ11710 FRMD1 GFM1 GGTLC2 GJA8 GJD2 GNL2 GNPDA1 GOLGA8G GPATCH2L GPR32 GPR85
GRAP GRIA3 GSTT4 GTF2E2 GUCA1B GUCY1A2 HAP1 HDAC11 HGC6.3 HLA-DOA HOXB8 HOXD9 HRH3 HS3ST3B1 HSD17B10 HTR4 HTR6 HYDIN IFNW1 IKZF4 IL17A IL9R IMPG2 INE1 KCNAB3
KCNC2 KCNH1 KCNH4 KCNIP2 KCNJ9 KCNS1 KIF24 KLF15 KLF17P1 KLK14 KRT19P2 KRT8 KRT84 KRT9 L3MBTL1 LAMA1 LILRA5 LILRB3 LIM2 LINC01565 LINC01711 LOC100294145 LOC100507284 LOC145678 LOC644450
LOC730227 LONRF3 LRCH4 LRPAP1 MAGEB4 MBD2 MC2R MEPE MFN1 MIR622 MKRN3 MNMIP1 MON1B MRPL52 MSR1 MT4 MTHFR MTMR8 MTNR1A MYBPC3 MYCBP MYCN MYCNOS MYEF2 MYL10
MYO3A MYT1 NEU2 NGB NOS1 NPAS3 NPHS1 NPPA NPY5R NR6A1 NTN1 NUBPL NUP214 OBP2A ODAD2 OPRM1 OR10H1 OR11A1 OR1A1 OR1D2 OR1F1 OR1F2P OR2H2 OR51E2 OR7E24
OSGEP P2RX2 P3H3 PACC1 PADI1 PAPPA2 PART1 PCDHA6 PDIA2 PGK2 PHC3 PHLDA2 PI15 PIGO PKD1L1-AS1 PKM PKNOX2 PLA2G2E PLAAT2 PNMA3 POLG POP4 PPIA PPIC PPIEL
PRKAA2 PRKACG PRSS1 RAB40A RAB40AL RAD52 RBP3 RFX3 RGS12 RGSL1 RPGR RPL34 RPL5 RPL7 RPN1 RPS3A RPS7 RSPH6A RUNX2 S100A13 SAP30BP SCGB1D1 SGCD SIGLEC7 SLC16A10
SLC1A7 SLC30A5 SLC38A2 SLC49A3 SLC66A1 SLC9A3 SLIT1 SOCS7 SPAG11A SPDEF SPN SPPL2B SPTBN5 SSTR5 SSX3 SSX5 ST14 ST8SIA2 STAMBPL1 SWAP70 SYNGR4 SYT12 TBC1D29P TBX6 TCL6
TCP10L3 TFDP3 TLE6 TMEM212 TMEM238L TRBC2 TRIM25 TRMT9B TRPV5 TUBAL3 TUBB7P TULP1 TULP3 UCP3 UGGT1 UPK3A USP19 VPS33A WARS2 WDR55 WFDC8 YME1L1 ZNF324B ZNF362 ZNF484
